beta-testosterone
Homo sapiens, Harmonizome dataset LINCS L1000 CMAP Chemical Perturbation Consensus Signatures

Set type: small molecule perturbation
Association: gene-small molecule associations by differential expression of gene following small molecule perturbation
Measurement: gene expression by L1000 assay

Increased expression (4):
RPS4Y1, CASP10, ADO, TUBB6

Decreased expression (4):
- XIC (X chromosome inactivation center)
- E2F2 (E2F transcription factor 2)
- CDK3 (cyclin dependent kinase 3)
- SMC1A (structural maintenance of chromosomes 1A)
